GSE157049,GSE157051 6 V 5 METFORMIN MOUSE
Mus musculus, Enrichr library RummaGEO DrugPerturbations 2025

Study: GSE157049, GSE157051
Set type: genes differentially expressed after treatment with a drug or compound
Resource: https://rummageo.com/

Up-regulated or higher (6):
Tfrc, Hoxc6, Eif4g2, Phlda2, Mroh8, Esr1

Down-regulated or lower (14):
Aamp, Apaf1, Arhgdib, Ctsb, Fam237b, Gpr27, Hspa2, Kif18b, Laptm5, Pi4ka, Pip4k2a, Rac2, Sirt2, Troap
